Set: CPC006 H1299 6H-tyrphostin ag 1478-56.7799987793
Species: Homo sapiens
Database: Enrichr library LINCS L1000 Chem Pert
Set type: genes differentially expressed after treatment with a drug or compound
Resource: https://clue.io/

Up-regulated or higher (131):
AAK1 AASS ABAT ACAA2 ADH5 ALDH9A1 ALDOA APOE ARHGAP12 ARHGAP35 ARIH1 ASCL1 ATP2C1 AXL BTF3P11 C2CD5 C5 CA3 CACNA1G CACNA1H CALY CAPN10 CASQ1 CBLL1 CCL25
CD8B CDC14B CDH3 CEP76 CLEC1B CLEC2B CLEC4A CLOCK COPS7B COPS8 COPZ1 CRELD2 CROCC CRTC3 CRY2 CTDP1 CTNNAL1 DCAF10 DENND1C DNAJC6 DNMT3L ELAC2 EPB41L1 EPHA3 EXOSC4
FAM234B FRMPD4 GJB3 GNA11 GNAQ GPER1 GRID2 HFE HSD17B11 HSPA8 IKBKB IL6ST IMPDH1 JUN KCNQ1 KLHL26 KNG1 KRT5 KRT84 MAP2K3 MAPRE3 MEAK7 MNAT1 MPC2 MS4A12
NIPSNAP1 NOTCH1 NOX1 NPRL3 NPTN NRIP3 NRP2 OGT PCNA PDK3 PLSCR2 PLXDC1 PODXL POLR3F PPFIBP2 PPIA PRX PSMD10 PTGDR RFPL2 RFX1 RGS2 RNASEH2A RPA2 RPL31
SLC27A3 SLC29A1 SLC30A10 SLC38A6 SLC38A7 SNAPC3 SOD2 SPPL2B SQLE SRC SRGN TALDO1 TANC2 TCF7 TCP11L1 TGM2 UBQLN2 ULK2 VEGFA XK XPNPEP1 XPO7 ZCCHC24 ZNF33B ZNF430
ZSCAN5A ZSWIM1 ZWILCH ZWINT ZXDB ZXDC

Down-regulated or lower (81):
- CNOT6 (CCR4-NOT transcription complex subunit 6)
- RPL39L (ribosomal protein L39 like)
- AMDHD2 (amidohydrolase domain containing 2)
- CTNNA1 (catenin alpha 1)
- ADGRE5 (adhesion G protein-coupled receptor E5)
- TBC1D9 (TBC1 domain family member 9)
- RRAGA (Ras related GTP binding A)
- CREB3L1 (cAMP responsive element binding protein 3 like 1)
- CBS (cystathionine beta-synthase)
- DRAM1 (DNA damage regulated autophagy modulator 1)
- CLTB (clathrin light chain B)
- CENPM (centromere protein M)
- ADK (adenosine kinase)
- ATG3 (autophagy related 3)
- PCLAF (PCNA clamp associated factor)
- COL11A2 (collagen type XI alpha 2 chain)
- BCL7A (BAF chromatin remodeling complex subunit BCL7A)
- ABCA6 (ATP binding cassette subfamily A member 6)
- ADGRB3 (adhesion G protein-coupled receptor B3)
- MTCL1 (microtubule crosslinking factor 1)
- FAM13A (family with sequence similarity 13 member A)
- HFE (homeostatic iron regulator)
- HTR3A (5-hydroxytryptamine receptor 3A)
- AAK1 (AP2 associated kinase 1)
- HNRNPH2 (heterogeneous nuclear ribonucleoprotein H2)
- CRIPT (CXXC repeat containing interactor of PDZ3 domain)
- HS6ST1 (heparan sulfate 6-O-sulfotransferase 1)
- ATP5MJ (ATP synthase membrane subunit j)
- ERN2 (endoplasmic reticulum to nucleus signaling 2)
- ZNF83 (zinc finger protein 83)
- BCAR3 (BCAR3 adaptor protein, NSP family member)
- CYP1A1 (cytochrome P450 family 1 subfamily A member 1)
- CEBPE (CCAAT enhancer binding protein epsilon)
- ABCA5 (ATP binding cassette subfamily A member 5)
- ERN1 (endoplasmic reticulum to nucleus signaling 1)
- ABCC6 (ATP binding cassette subfamily C member 6)
- DLGAP1 (DLG associated protein 1)
- RAD9A (RAD9 checkpoint clamp component A)
- ATP2B1 (ATPase plasma membrane Ca2+ transporting 1)
- UBE3C (ubiquitin protein ligase E3C)
- TERF2IP (TERF2 interacting protein)
- ZNF862 (zinc finger protein 862)
- EAF2 (ELL associated factor 2)
- ATG9A (autophagy related 9A)
- CALM1 (calmodulin 1)
- ZNF821 (zinc finger protein 821)
- DNTTIP2 (deoxynucleotidyltransferase terminal interacting protein 2)
- GP2 (glycoprotein 2)
- DHRS7B (dehydrogenase/reductase 7B)
- CACNA1I (calcium voltage-gated channel subunit alpha1 I)
- TBPL1 (TATA-box binding protein like 1)
- CD79B (CD79b molecule)
- HSPH1 (heat shock protein family H (Hsp110) member 1)
- HYOU1 (hypoxia up-regulated 1)
- AHNAK (AHNAK nucleoprotein)
- ERG (ETS transcription factor ERG)
- EIF4B (eukaryotic translation initiation factor 4B)
- PTPN1 (protein tyrosine phosphatase non-receptor type 1)
- EXO5 (exonuclease 5)
- CTTN (cortactin)
- CENPC (centromere protein C)
- MELK (maternal embryonic leucine zipper kinase)
- ATXN1 (ataxin 1)
- CAB39 (calcium binding protein 39)
- ABCG1 (ATP binding cassette subfamily G member 1)
- ARL4C (ARF like GTPase 4C)
- HOXB8 (homeobox B8)
- IGHM (immunoglobulin heavy constant mu)
- SGF29 (SAGA complex associated factor 29)
- PNMA2 (PNMA family member 2)
- CCDC15 (coiled-coil domain containing 15)
- ARTN (artemin)
- EML3 (EMAP like 3)
- B3GAT3 (beta-1,3-glucuronyltransferase 3)
- PEG3 (paternally expressed 3)
- LRRC14 (leucine rich repeat containing 14)
- ABHD2 (abhydrolase domain containing 2, acylglycerol lipase)
- GPAA1 (glycosylphosphatidylinositol anchor attachment 1)
- GOLGB1 (golgin B1)
- FXYD7 (FXYD domain containing ion transport regulator 7)
- CCHCR1 (coiled-coil alpha-helical rod protein 1)
